Gene list: Tadalafil
Species: Homo sapiens
Database: Harmonizome dataset DeepCoverMOA Drug Mechanisms of Action
Link: https://pubchem.ncbi.nlm.nih.gov/compound/110635
Set type: drug perturbation
Association: gene-small molecule associations by differential expression of gene following small molecule perturbation
Measurement: protein expression by mass spectrometry

High expression (100):
YPEL5, SETD9, ITGB5, CHST3, ZNF646, CELSR3, PSMB9, RNF139, TYRO3, PLEKHN1, PJA1, NEK4, FGFR1OP2, EWSR1, MLLT6, F13A1, UBE2E2, NFKBIE, TNNC2, NMI, MAN2C1, RNF181, FGF2, FBXW2, ABHD5,
FBXO41, H2AZ1, SLC16A7, RANBP10, ZFP64, CCDC170, TANGO2, FN1, RCOR1, SLC4A11, CCDC43, PPP1R3D, MAGEA12, BCAS2, RPS19BP1, AP5S1, TSPAN9, UQCR10, HSPG2, LRFN3, ADIRF, HYLS1, CKS2, PISD, ANAPC16,
GTF3C6, CD320, DST, MRC2, ARAP2, FIG4, RALGPS2, BIRC5, TRMO, IFIH1, RPL36AL, ZBTB1, RNASEH2C, TMEM248, LGALS1, TIGD5, FBLIM1, FZD1, SRCIN1, CLTA, OPHN1, INTS5, CHTF8, GPATCH2L, SGMS1,
TAF12, SERPINC1, TMEM219, SON, BNIP2, GID8, GRID1, UHMK1, GLB1L2, COA7, RABEP2, CPOX, ZNF408, ZNF580, NOL3, PAIP2, BORCS5, HSPA8, ERVMER34-1, GAPDH, AMDHD2, CGNL1, CAB39L, CYBRD1, ISCA2

Low expression (99):
CCNDBP1, DCHS1, LAPTM4A, ZNF35, NDFIP1, MYH6, IGFBP5, CUL7, SLC35A4, ENO1, PRKD3, COL14A1, MFHAS1, CHST12, MATR3, PLXNA3, UNKL, GUCD1, CEBPA, HGFAC, WSB1, LYST, ZNF672, ZFYVE28, ZNF440,
LRRIQ1, ATP9B, LYPD3, PLPP6, PTBP1, SLC25A29, CTSA, ALS2CL, SERPINE1, LETMD1, PDE9A, SBSN, CASP10, COL7A1, AFG1L, PCSK9, CCPG1, TRADD, MSMO1, G2E3, PROSER1, CYB5R1, ATE1, MOCS1, DCHS2,
DPP4, SYVN1, SREBF2, TRHDE, TMEM128, TTC7A, ADGRL1, EPB41L4B, ENTPD7, MARS2, EPM2AIP1, TINAGL1, RAB5IF, KDM6B, FADS1, CCNI, SERINC3, KALRN, SCNM1, CLN8, SLC25A21, PIEZO2, MEST, CDK14, PPCDC,
DNAH12, NR1H2, TLR3, ZFYVE1, CLDND1, KBTBD8, USP53, CRIM1, E2F7, F3, FBXO17, CCNA1, PIK3CD, NDFIP2, PRELID1, ZFP36, S100A10, RAB27B, RNF115, FDFT1, NOTCH3, FRS2, FMNL1, KCNK5
